Organism: Homo sapiens
Source: Enrichr library LINCS L1000 Chem Pert
Set type: genes differentially expressed after treatment with a drug or compound
Resource: https://clue.io/

Up-regulated or higher (94):
- NOS2 (nitric oxide synthase 2)
- KRT31 (keratin 31)
- SS18 (SS18 subunit of BAF chromatin remodeling complex)
- HNRNPA3 (heterogeneous nuclear ribonucleoprotein A3)
- OGFOD1 (2-oxoglutarate and iron dependent oxygenase domain containing 1)
- CD44 (CD44 molecule (IN blood group))
- AURKA (aurora kinase A)
- LSM14A (LSM14A mRNA processing body assembly factor)
- DICER1 (dicer 1, ribonuclease III)
- ADGRV1 (adhesion G protein-coupled receptor V1)
- ITGB3 (integrin subunit beta 3)
- CCDC59 (coiled-coil domain containing 59)
- MAP3K7 (mitogen-activated protein kinase kinase kinase 7)
- NPM3 (nucleophosmin/nucleoplasmin 3)
- PTPRF (protein tyrosine phosphatase receptor type F)
- PBX1 (PBX homeobox 1)
- DR1 (down-regulator of transcription 1)
- TM4SF1 (transmembrane 4 L six family member 1)
- LAMP2 (lysosome associated membrane protein 2)
- PHC1 (polyhomeotic homolog 1)
- ADAMTS8 (ADAM metallopeptidase with thrombospondin type 1 motif 8)
- BTF3P11 (basic transcription factor 3 pseudogene 11)
- MPP3 (MAGUK p55 scaffold protein 3)
- CDC14A (cell division cycle 14A)
- PKP3 (plakophilin 3)
- CEP104 (centrosomal protein 104)
- STX11 (syntaxin 11)
- IER3IP1 (immediate early response 3 interacting protein 1)
- ENOPH1 (enolase-phosphatase 1)
- NR4A3 (nuclear receptor subfamily 4 group A member 3)
- PMEPA1 (prostate transmembrane protein, androgen induced 1)
- DPYSL4 (dihydropyrimidinase like 4)
- PDE4DIP (phosphodiesterase 4D interacting protein)
- PPFIBP2 (PPFIB scaffold protein 2)
- CPSF7 (cleavage and polyadenylation specific factor 7)
- IFI44L (interferon induced protein 44 like)
- HUS1 (HUS1 checkpoint clamp component)
- SLC29A1 (solute carrier family 29 member 1 (Augustine blood group))
- NR4A2 (nuclear receptor subfamily 4 group A member 2)
- TCF12 (transcription factor 12)
- TCP10L3 (t-complex 10 like 3 (pseudogene))
- UBAP2L (ubiquitin associated protein 2 like)
- TCF3 (transcription factor 3)
- PRDM2 (PR/SET domain 2)
- NPY (neuropeptide Y)
- KCNJ12 (potassium inwardly rectifying channel subfamily J member 12)
- EID1 (EP300 interacting inhibitor of differentiation 1)
- MARCKS (myristoylated alanine rich protein kinase C substrate)
- KLF3-AS1 (KLF3 antisense RNA 1)
- C11orf71 (chromosome 11 open reading frame 71)
- IFT81 (intraflagellar transport 81)
- ITPK1 (inositol-tetrakisphosphate 1-kinase)
- ITGA2B (integrin subunit alpha 2b)
- NOX4 (NADPH oxidase 4)
- LMO4 (LIM domain only 4)
- SRC (SRC proto-oncogene, non-receptor tyrosine kinase)
- EHD2 (EH domain containing 2)
- CD4 (CD4 molecule)
- PPIA (peptidylprolyl isomerase A)
- PLXNB2 (plexin B2)
- YIPF1 (Yip1 domain family member 1)
- ARHGAP35 (Rho GTPase activating protein 35)
- ZNF407 (zinc finger protein 407)
- DSN1 (DSN1 component of MIS12 kinetochore complex)
- VAMP4 (vesicle associated membrane protein 4)
- ITCH (itchy E3 ubiquitin protein ligase)
- SMYD3 (SET and MYND domain containing 3)
- PLSCR2 (phospholipid scramblase 2)
- IFNW1 (interferon omega 1)
- KEL (Kell metallo-endopeptidase (Kell blood group))
- SDC1 (syndecan 1)
- TAX1BP1 (Tax1 binding protein 1)
- PTMA (prothymosin alpha)
- IMPDH1 (inosine monophosphate dehydrogenase 1)
- PTPN21 (protein tyrosine phosphatase non-receptor type 21)
- AVEN (apoptosis and caspase activation inhibitor)
- GTF2E2 (general transcription factor IIE subunit 2)
- NPM1 (nucleophosmin 1)
- C5 (complement C5)
- ARHGAP33 (Rho GTPase activating protein 33)
- IL22RA1 (interleukin 22 receptor subunit alpha 1)
- PLXDC1 (plexin domain containing 1)
- EN1 (engrailed homeobox 1)
- HTR5A (5-hydroxytryptamine receptor 5A)
- ATAD2 (ATPase family AAA domain containing 2)
- CALU (calumenin)
- PRCP (prolylcarboxypeptidase)
- JUN (Jun proto-oncogene, AP-1 transcription factor subunit)
- DOCK6 (dedicator of cytokinesis 6)
- NRP1 (neuropilin 1)
- ID4 (inhibitor of DNA binding 4)
- ATP6V0A1 (ATPase H+ transporting V0 subunit a1)
- MSX1 (msh homeobox 1)
- PRKAR1A (protein kinase cAMP-dependent type I regulatory subunit alpha)

Down-regulated or lower (110):
- CLN3 (CLN3 lysosomal/endosomal transmembrane protein, battenin)
- IARS2 (isoleucyl-tRNA synthetase 2, mitochondrial)
- KXD1 (KxDL motif containing 1)
- CENPI (centromere protein I)
- CDKN2A (cyclin dependent kinase inhibitor 2A)
- GYS1 (glycogen synthase 1)
- MISP (mitotic spindle positioning)
- ESRRA (estrogen related receptor alpha)
- FDFT1 (farnesyl-diphosphate farnesyltransferase 1)
- APBB2 (amyloid beta precursor protein binding family B member 2)
- ASCL1 (achaete-scute family bHLH transcription factor 1)
- SHB (SH2 domain containing adaptor protein B)
- DENR (density regulated re-initiation and release factor)
- DHRS2 (dehydrogenase/reductase 2)
- CABIN1 (calcineurin binding protein 1)
- CHN2 (chimerin 2)
- CAPG (capping actin protein, gelsolin like)
- CCDC33 (coiled-coil domain containing 33)
- ATXN10 (ataxin 10)
- FKBP4 (FKBP prolyl isomerase 4)
- CREBL2 (cAMP responsive element binding protein like 2)
- DCAF6 (DDB1 and CUL4 associated factor 6)
- EP300 (EP300 lysine acetyltransferase)
- TMEM230 (transmembrane protein 230)
- CASKIN2 (CASK interacting protein 2)
- DSP (desmoplakin)
- ENDOU (endonuclease, poly(U) specific)
- B3GAT1 (beta-1,3-glucuronyltransferase 1)
- TLE1 (TLE family member 1, transcriptional corepressor)
- ESS2 (ess-2 spliceosome associated protein)
- CASQ2 (calsequestrin 2)
- SCAND1 (SCAN domain containing 1)
- BRD4 (bromodomain containing 4)
- CRB1 (crumbs cell polarity complex component 1)
- GABRA6 (gamma-aminobutyric acid type A receptor subunit alpha6)
- STX4 (syntaxin 4)
- SLC75A1 (solute carrier family 75 member 1)
- CFLAR (CASP8 and FADD like apoptosis regulator)
- EVA1B (eva-1 homolog B)
- PIN1 (peptidylprolyl cis/trans isomerase, NIMA-interacting 1)
- GUK1 (guanylate kinase 1)
- DAXX (death domain associated protein)
- DAG1 (dystroglycan 1)
- EDNRB (endothelin receptor type B)
- HAND2 (heart and neural crest derivatives expressed 2)
- CALD1 (caldesmon 1)
- IL13RA1 (interleukin 13 receptor subunit alpha 1)
- EXOC7 (exocyst complex component 7)
- CCNB1 (cyclin B1)
- CD81 (CD81 molecule)
- FBXO11 (F-box protein 11)
- CLPP (caseinolytic mitochondrial matrix peptidase proteolytic subunit)
- AK2 (adenylate kinase 2)
- APOB (apolipoprotein B)
- BNC2 (basonuclin zinc finger protein 2)
- ALOXE3 (arachidonate epidermal lipoxygenase 3)
- ADAM3A (ADAM metallopeptidase domain 3A (pseudogene))
- AGL (amylo-alpha-1,6-glucosidase and 4-alpha-glucanotransferase)
- EHD1 (EH domain containing 1)
- EHMT1 (euchromatic histone lysine methyltransferase 1)
- TCEA2 (transcription elongation factor A2)
- CTNND1 (catenin delta 1)
- ELK4 (ETS transcription factor ELK4)
- ATP2C1 (ATPase secretory pathway Ca2+ transporting 1)
- JADE2 (jade family PHD finger 2)
- BID (BH3 interacting domain death agonist)
- LARP1 (La ribonucleoprotein 1, translational regulator)
- CLSTN1 (calsyntenin 1)
- C9 (complement C9)
- SLC35F2 (solute carrier family 35 member F2)
- CHL1 (cell adhesion molecule L1 like)
- RAB15 (RAB15, member RAS oncogene family)
- GPRC5B (G protein-coupled receptor class C group 5 member B)
- ARMH3 (armadillo like helical domain containing 3)
- CHD3 (chromodomain helicase DNA binding protein 3)
- ERN1 (endoplasmic reticulum to nucleus signaling 1)
- ATP6V1D (ATPase H+ transporting V1 subunit D)
- NOP14-AS1 (NOP14 antisense RNA 1)
- GPRASP3 (G protein-coupled receptor associated sorting protein family member 3)
- CCDC40 (coiled-coil domain 40 molecular ruler complex subunit)
- JMJD6 (jumonji domain containing 6, arginine demethylase and lysine hydroxylase)
- B4GALT3 (beta-1,4-galactosyltransferase 3)
- EPHA3 (EPH receptor A3)
- APEH (acylaminoacyl-peptide hydrolase)
- TASOR2 (transcription activation suppressor family member 2)
- COPB2 (coat protein complex I subunit beta 2)
- C1orf54 (chromosome 1 open reading frame 54)
- ANKRD12 (ankyrin repeat domain 12)
- CCL19 (C-C motif chemokine ligand 19)
- DDX10 (DEAD-box helicase 10)
- B3GALT1 (beta-1,3-galactosyltransferase 1)
- USP14 (ubiquitin specific peptidase 14)
- RAC2 (Rac family small GTPase 2)
- POP4 (POP4 ribonuclease P/MRP subunit)
- ARF4 (ARF GTPase 4)
- FGFR2 (fibroblast growth factor receptor 2)
- CGREF1 (cell growth regulator with EF-hand domain 1)
- CD47 (CD47 molecule)
- DCP1A (decapping mRNA 1A)
- DHX9 (DExH-box helicase 9)
- CREB1 (cAMP responsive element binding protein 1)
- CCL5 (C-C motif chemokine ligand 5)
- BTC (betacellulin)
- TNFRSF4 (TNF receptor superfamily member 4)
- CENPM (centromere protein M)
- ATP9A (ATPase phospholipid transporting 9A)
- HNRNPH2 (heterogeneous nuclear ribonucleoprotein H2)
- PAICS (phosphoribosylaminoimidazole carboxylase and phosphoribosylaminoimidazolesuccinocarboxamide synthase)
- DNAJC9 (DnaJ heat shock protein family (Hsp40) member C9)
- HNRNPH3 (heterogeneous nuclear ribonucleoprotein H3)

Gene list: CPC012 A549 24H-BRD-K56653679-10.0
